Gene list: BRD-K26292987
Species: Homo sapiens
Database: Harmonizome dataset LINCS L1000 CMAP Chemical Perturbation Consensus Signatures
Set type: small molecule perturbation
Association: gene-small molecule associations by differential expression of gene following small molecule perturbation
Measurement: gene expression by L1000 assay

Increased expression (16):
COPB2 KRT84 KRTAP5-9 GPX5 KIAA1549L MEF2C ARL8B MRPS2 DZANK1 CKMT2 STAMBPL1 RBM4B RORB SART3 EXOC6B PLAAT3

Decreased expression (21):
MSH6 SLC75A1 PLCB3 PRKACG ST20 MT2A CA5A DEFA6 RAB11FIP2 MORN1 EXOSC4 PSME2 MATN4 GFOD3P KCNF1 ART1 DIO3 HRH2 AFG3L2 SLC16A8 SLC35D2
